Set: CPC008 A375 6H-ncgc00242344-01-10.0
Species: Homo sapiens
Database: Enrichr library LINCS L1000 Chem Pert
Set type: genes differentially expressed after treatment with a drug or compound
Resource: https://clue.io/

Up-regulated or higher (24):
AGRN, ARL4A, ATP5PF, AVEN, CALU, CCDC91, CD81, CLN3, CNOT3, CNOT8, DCAF11, ELAVL2, IFI44L, INVS, NR4A3, PTK2B, RNF34, STXBP1, ZNF84, ZNHIT1, ZNRF4, ZP2, ZPBP, ZRSR2

Down-regulated or lower (14):
- AKT1 (AKT serine/threonine kinase 1)
- AMDHD2 (amidohydrolase domain containing 2)
- BBS4 (Bardet-Biedl syndrome 4)
- CDC40 (cell division cycle 40)
- CDK7 (cyclin dependent kinase 7)
- CDKN2D (cyclin dependent kinase inhibitor 2D)
- CLOCK (clock circadian regulator)
- COX7C (cytochrome c oxidase subunit 7C)
- CPA2 (carboxypeptidase A2)
- FAM149B1 (family with sequence similarity 149 member B1)
- GOLPH3L (golgi phosphoprotein 3 like)
- SERPINA6 (serpin family A member 6)
- ZWILCH (zwilch kinetochore protein)
- ZXDC (ZXD family zinc finger C)
